Gene set: Penfluridol_HepG2/C3A
Species: Homo sapiens
Database: Harmonizome dataset Tahoe Therapeutics Tahoe 100M Perturbation Atlas
Description: Penfluridol perturbation in HepG2/C3A cell line (Tahoe Therapeutics)
Set type: drug perturbation
Association: gene-drug perturbation associations by differential expression of gene following drug perturbation
Measurement: gene expression by RNA-seq

Increased expression (100):
- AKAP12 (A-kinase anchoring protein 12)
- ENO1 (enolase 1)
- HSP90AB1 (heat shock protein 90 alpha family class B member 1)
- RPS12 (ribosomal protein S12)
- ERRFI1 (ERBB receptor feedback inhibitor 1)
- DSPP (dentin sialophosphoprotein)
- SPTBN1 (spectrin beta, non-erythrocytic 1)
- HIVEP2 (HIVEP zinc finger 2)
- RPS6 (ribosomal protein S6)
- RPL37A (ribosomal protein L37a)
- PTMA (prothymosin alpha)
- PLIN2 (perilipin 2)
- EEF1A1 (eukaryotic translation elongation factor 1 alpha 1)
- CCL20 (C-C motif chemokine ligand 20)
- HSP90B1 (heat shock protein 90 beta family member 1)
- GBE1 (1,4-alpha-glucan branching enzyme 1)
- DDIT4 (DNA damage inducible transcript 4)
- RPS27A (ribosomal protein S27a)
- HSPA5 (heat shock protein family A (Hsp70) member 5)
- RPS3 (ribosomal protein S3)
- RPL11 (ribosomal protein L11)
- ASPH (aspartate beta-hydroxylase)
- SERPINA3 (serpin family A member 3)
- EIF1 (eukaryotic translation initiation factor 1)
- AHSG (alpha 2-HS glycoprotein)
- ATXN1 (ataxin 1)
- CANX (calnexin)
- RPLP0 (ribosomal protein lateral stalk subunit P0)
- DTNA (dystrobrevin alpha)
- ROBO1 (roundabout guidance receptor 1)
- LDHA (lactate dehydrogenase A)
- UBC (ubiquitin C)
- B2M (beta-2-microglobulin)
- MT2A (metallothionein 2A)
- HSP90AA1 (heat shock protein 90 alpha family class A member 1)
- TF (transferrin)
- TMSB10 (thymosin beta 10)
- RPL23 (ribosomal protein L23)
- SAMD4A (sterile alpha motif domain containing 4A)
- ZFAND3 (zinc finger AN1-type containing 3)
- DCBLD2 (discoidin, CUB and LCCL domain containing 2)
- RPS19 (ribosomal protein S19)
- RPLP1 (ribosomal protein lateral stalk subunit P1)
- NEDD4L (NEDD4 like E3 ubiquitin protein ligase)
- RPS17 (ribosomal protein S17)
- FMNL2 (formin like 2)
- RPS14 (ribosomal protein S14)
- EIF3A (eukaryotic translation initiation factor 3 subunit A)
- NPM1 (nucleophosmin 1)
- IGF2BP2 (insulin like growth factor 2 mRNA binding protein 2)
- RPL7 (ribosomal protein L7)
- RPLP2 (ribosomal protein lateral stalk subunit P2)
- RPS8 (ribosomal protein S8)
- RPL12 (ribosomal protein L12)
- PGK1 (phosphoglycerate kinase 1)
- HNRNPA1 (heterogeneous nuclear ribonucleoprotein A1)
- KYNU (kynureninase)
- FAM107B (family with sequence similarity 107 member B)
- DST (dystonin)
- RPL26 (ribosomal protein L26)
- SEC31A (SEC31 homolog A, COPII component)
- RPL3 (ribosomal protein L3)
- RACK1 (receptor for activated C kinase 1)
- RPS24 (ribosomal protein S24)
- APOA1 (apolipoprotein A1)
- GOLGA4 (golgin A4)
- PCBP2 (poly(rC) binding protein 2)
- HNRNPU (heterogeneous nuclear ribonucleoprotein U)
- EXT1 (exostosin glycosyltransferase 1)
- EPS8 (EGFR pathway substrate 8, signaling adaptor)
- VEGFA (vascular endothelial growth factor A)
- LPP (LIM domain containing preferred translocation partner in lipoma)
- RPL17-C18orf32 (RPL17-C18orf32 readthrough)
- RPS23 (ribosomal protein S23)
- RPS25 (ribosomal protein S25)
- SUPT3H (SPT3 homolog, SAGA and STAGA complex component)
- TNFAIP3 (TNF alpha induced protein 3)
- PLOD2 (procollagen-lysine,2-oxoglutarate 5-dioxygenase 2)
- SQSTM1 (sequestosome 1)
- GRB10 (growth factor receptor bound protein 10)
- ZCCHC7 (zinc finger CCHC-type containing 7)
- FTL (ferritin light chain)
- SRRM1 (serine and arginine repetitive matrix 1)
- HSPA9 (heat shock protein family A (Hsp70) member 9)
- SLC41A2 (solute carrier family 41 member 2)
- GMDS (GDP-mannose 4,6-dehydratase)
- EEF2 (eukaryotic translation elongation factor 2)
- ANKRD12 (ankyrin repeat domain 12)
- RPL31 (ribosomal protein L31)
- KTN1 (kinectin 1)
- RPS29 (ribosomal protein S29)
- OLA1 (Obg like ATPase 1)
- CAMTA1 (calmodulin binding transcription activator 1)
- DNAJC5 (DnaJ heat shock protein family (Hsp40) member C5)
- RPL5 (ribosomal protein L5)
- BNIP3L (BCL2 interacting protein 3 like)
- CALR (calreticulin)
- APOA2 (apolipoprotein A2)
- ABTB2 (ankyrin repeat and BTB domain containing 2)
- HMGA1 (high mobility group AT-hook 1)

Decreased expression (100):
IGF2, APOB, FN1, C3, A2M, GPC3, NKD1, SERPINE1, SERPINA1, ITPR2, ACSL4, FBF1, LRRTM4, ACTN4, ROCK2, MBNL3, MAML2, EML4, FARP1, DNAH17, TNFSF14, ITIH2, PEG10, UBE2D2, SLC6A14,
TGFBR2, PTCHD4, PLCB1, CFB, EPAS1, MARCKS, ITGB5, OSMR, SNTB1, ABTB3, VPS54, LPGAT1, TGFBI, ITGAV, TM4SF1, RBM39, ARL5A, ZMYND8, RRBP1, KIAA1217, ACSS3, MALT1, HLF, AGO2, NCOA7,
LMCD1, ST6GAL1, NPAS2, FGG, GAPDH, PEG3, ELL2, ECE1, SORL1, IGF1R, PTP4A1, CHST15, PTPN12, CHD6, PDGFB, ICAM1, FOXN3, MAN1A1, FGA, FAM135A, TMEM181, PARP4, SCN9A, SYN3, TGFBR3,
ITIH5, GPAM, ACOX3, EGR1, RNF43, IQSEC1, RALGAPA2, CCDC146, ARHGAP18, KAZN, PLEC, ITGA1, ALPK2, PPARD, ARFGEF2, DOCK4, COBLL1, DOCK1, TRIM26, SCARB1, ATP10A, KIF21A, TBCK, WNK2, AGXT
